# CPC006 AGS 6H-b675700.cdx-0.04

Organism: Homo sapiens
Source: Enrichr library LINCS L1000 Chem Pert
Set type: genes differentially expressed after treatment with a drug or compound
Resource: https://clue.io/

Up-regulated or higher (124):
AASS, ADAM28, ADCYAP1, ADH5, AGAP2, AIF1, AKAP13, AKAP8L, ALOX5AP, ANKMY1, ANKRA2, ANXA2P2, ARHGAP33, ARHGAP35, ARPP19, ASRGL1, ATP6V0A1, BAG3, BRD9, BSPRY, BTBD7, BTD, C11ORF48, C11orf71, C2CD5,
CACNA1G, CALY, CAPN10, CAPN11, CCDC59, CCL25, CDHR1, CEP68, CFH, CHD1L, CHRNA9, CILP, CLU, COCH, CRELD2, CXCL9, DBI, DDX4, DICER1, DLEC1, DRD2, DTL, DVL1, DYNC2LI1, EIF3A,
EN1, ENSA, ERLIN1, EZH1, FAH, FNBP1, FZD1, GAPDH, GRN, HERC6, HIVEP1, HLA-C, HNF4G, HOMER2, HSP90B1, HSPH1, IGFBP1, IL13RA1, INO80B, ITGA4, ITGB5, ITGB6, JPT2, KCNK5, KNG1,
L1CAM, L1TD1, LILRA5, LOXL1, LSM14A, MAIP1, MAP4K5, MELK, MIA2, MMP1, MPIG6B, MVB12B, MZF1, NOP16, NPBWR2, NR2F6, NREP, OPRPN, OSBPL7, OSGIN1, PGAM1, PHGDH, PKP3, POU3F2, PPARG,
PPFIBP2, PRCP, PSMD10, PTK2B, RARB, RBMS1, RTN3, SLC19A4P, SLC27A3, SPACA9, ST3GAL6, SYNGR3, TBC1D1, TCERG1, TFPI, TJAP1, TLL2, TM9SF1, UBQLN2, VWA7, WASHC3, ZBTB24, ZNF586, ZNF862

Down-regulated or lower (92):
PIK3R4, BMP2K, RREB1, LBP, EFHC1, SLC39A4, DAXX, BRF2, ATP6V0A2, CHKA, EGFR, LHCGR, CDK10, ELOVL5, HLA-DMA, ALDH9A1, DCUN1D4, CCNF, DNPH1, STAT5B, ALDOA, CADM3, POP4, ABHD2, CDC5L,
DPT, DCAF8, CCZ1, P4HA2, CDKN1C, TSPAN4, CHL1, OXA1L, LINC01565, ALX3, AHNAK, COPB2, NQO2, NCK2, TNFRSF4, COX5A, LPGAT1, HSPA1A, TMEM267, CLEC1B, DNAH3, GNA15, RPN1, PSMG1, ADO,
ECEL1, CNIH1, ASPH, GAPDH, GOLPH3L, SMNDC1, IFT81, HOXA11, UTP25, DPP6, PLEKHH3, ABCA6, FXYD6, EHMT1, ETF1, ABCA5, CPSF7, YWHAE, DCAF6, ASB1, APOBEC1, B3GALT4, DPY19L2P2, NALF2, TP53,
CTAGE11P, LHX2, GATA3, OXCT1, ICA1, CYP3A43, FLNB, EPRS1, FN3K, ESRP2, CLUL1, GFPT2, HNRNPL, CCL5, LAMA2, KDSR, EXTL1
